Organism: Homo sapiens
Source: Enrichr library LINCS L1000 Chem Pert
Set type: genes differentially expressed after treatment with a drug or compound
Resource: https://clue.io/

Up-regulated or higher (82):
APOD, CCL18, ADAMTS5, FOSB, LGALS8, PHYH, PNKP, TFF1, GABBR1, CPSF1, FN1, SAT1, SYNGR3, CYTH1, IDUA, DOCK9, SF1, HMGA2, PIK3IP1, RASA1, PCDH9, GAB2, GOLGA8A, SCGB2A2, STX1A,
SULT1C2, APBA2, IRS1, P2RX4, DNAJC6, LETMD1, COL2A1, BLNK, F13A1, MAPK8IP3, ADRB2, SNCA, CCN2, CHST2, TNC, DUSP6, TEX10, ADAM28, H2BC8, MAGEA3, RGS2, MAGEB2, CLDN8, PLCG2, LOC399491,
VCAN, VPS51, TRPM4, KDM5D, G0S2, F5, OSBPL3, KLHL21, ST6GAL1, GFUS, CSGALNACT1, SNHG32, RGCC, PDP1, SOX4, DDX3Y, SCD5, EGR1, PILRB, SOD2, PTN, HDAC6, NINL, FOXO4, ANKRD36B,
USP34, RGL2, CD44, FOXD1, GABRP, TRPS1, MAN2A1

Down-regulated or lower (102):
- ACTB (actin beta)
- AK2 (adenylate kinase 2)
- AK4 (adenylate kinase 4)
- ALDOA (aldolase, fructose-bisphosphate A)
- BCHE (butyrylcholinesterase)
- BNIP3 (BCL2 interacting protein 3)
- BST2 (bone marrow stromal cell antigen 2)
- C1QA (complement C1q A chain)
- CCND2 (cyclin D2)
- CEACAM5 (CEA cell adhesion molecule 5)
- CEACAM6 (CEA cell adhesion molecule 6)
- CLU (clusterin)
- COL5A1 (collagen type V alpha 1 chain)
- CTBP2 (C-terminal binding protein 2)
- CTSC (cathepsin C)
- CXCL10 (C-X-C motif chemokine ligand 10)
- CXCL14 (C-X-C motif chemokine ligand 14)
- CYB5A (cytochrome b5 type A)
- CYP4B1 (cytochrome P450 family 4 subfamily B member 1)
- DACH1 (dachshund family transcription factor 1)
- DCTPP1 (dCTP pyrophosphatase 1)
- DDIT4 (DNA damage inducible transcript 4)
- DHCR24 (24-dehydrocholesterol reductase)
- EBP (EBP cholestenol delta-isomerase)
- ECM1 (extracellular matrix protein 1)
- EIF4EBP1 (eukaryotic translation initiation factor 4E binding protein 1)
- EIF5A (eukaryotic translation initiation factor 5A)
- ENO1 (enolase 1)
- FADS1 (fatty acid desaturase 1)
- FBXO21 (F-box protein 21)
- FDFT1 (farnesyl-diphosphate farnesyltransferase 1)
- FGFR2 (fibroblast growth factor receptor 2)
- FLNA (filamin A)
- FSTL1 (follistatin like 1)
- GALE (UDP-galactose-4-epimerase)
- GBP1 (guanylate binding protein 1)
- GINS2 (GINS complex subunit 2)
- GPM6B (glycoprotein M6B)
- GPX2 (glutathione peroxidase 2)
- GSTP1 (glutathione S-transferase pi 1)
- H2AZ1 (H2A.Z variant histone 1)
- HELLS (helicase, lymphoid specific)
- HMGCS1 (3-hydroxy-3-methylglutaryl-CoA synthase 1)
- HPGD (15-hydroxyprostaglandin dehydrogenase)
- HPRT1 (hypoxanthine phosphoribosyltransferase 1)
- HSPB8 (heat shock protein family B (small) member 8)
- ID1 (inhibitor of DNA binding 1)
- IFI44L (interferon induced protein 44 like)
- IFIT1 (interferon induced protein with tetratricopeptide repeats 1)
- IFITM1 (interferon induced transmembrane protein 1)
- IGFBP2 (insulin like growth factor binding protein 2)
- IGL (immunoglobulin lambda locus)
- JCHAIN (joining chain of multimeric IgA and IgM)
- JPT1 (Jupiter microtubule associated homolog 1)
- KRT13 (keratin 13)
- KRT7 (keratin 7)
- L1TD1 (LINE1 type transposase domain containing 1)
- LAPTM4B (lysosomal protein transmembrane 4 beta)
- LGALS3BP (galectin 3 binding protein)
- LIMCH1 (LIM and calponin homology domains 1)
- LYPLA1 (lysophospholipase 1)
- MB (myoglobin)
- MMP12 (matrix metallopeptidase 12)
- MSMO1 (methylsterol monooxygenase 1)
- MYCBP (MYC binding protein)
- NBL1 (NBL1, DAN family BMP antagonist)
- OAS3 (2'-5'-oligoadenylate synthetase 3)
- OLFM4 (olfactomedin 4)
- P4HA1 (prolyl 4-hydroxylase subunit alpha 1)
- P4HA2 (prolyl 4-hydroxylase subunit alpha 2)
- PALLD (palladin, cytoskeletal associated protein)
- PAPSS2 (3'-phosphoadenosine 5'-phosphosulfate synthase 2)
- PBX1 (PBX homeobox 1)
- PCP4 (Purkinje cell protein 4)
- PDGFRL (platelet derived growth factor receptor like)
- PGAM1 (phosphoglycerate mutase 1)
- PGK1 (phosphoglycerate kinase 1)
- PHB1 (prohibitin 1)
- PHGDH (phosphoglycerate dehydrogenase)
- PIR (pirin)
- POLE2 (DNA polymerase epsilon 2, accessory subunit)
- PPIC (peptidylprolyl isomerase C)
- PPP1R3C (protein phosphatase 1 regulatory subunit 3C)
- PSIP1 (PC4 and SRSF1 interacting protein 1)
- PSPH (phosphoserine phosphatase)
- PYCARD (PYD and CARD domain containing)
- RANBP1 (RAN binding protein 1)
- RFC2 (replication factor C subunit 2)
- RGS1 (regulator of G protein signaling 1)
- RPN2 (ribophorin II)
- S100A2 (S100 calcium binding protein A2)
- S100A4 (S100 calcium binding protein A4)
- SCNN1A (sodium channel epithelial 1 subunit alpha)
- SLC16A3 (solute carrier family 16 member 3)
- SLPI (secretory leukocyte peptidase inhibitor)
- SRGN (serglycin)
- STK10 (serine/threonine kinase 10)
- TACSTD2 (tumor associated calcium signal transducer 2)
- TMEM47 (transmembrane protein 47)
- TMEM97 (transmembrane protein 97)
- UQCR10 (ubiquinol-cytochrome c reductase, complex III subunit X)
- ZDHHC6 (zDHHC palmitoyltransferase 6)

Set: LJP005 HS578T 24H-GSK-1059615-10
